TLE2 (DataSet_02_53)
Homo sapiens, KnockTF

Method: differential expression after knockdown or knockout of a transcription factor or cofactor; direction is not given

Most changed genes, in the source's order (500):
KRT78, B3GALT5, PAG1, TFEC, CHRNA3, STOX2, MOG, LSP1, MUC6, OR4D9, CD300LG, LOC100240735, LILRB4, SIDT1, SCHIP1, ABCA9, CHRFAM7A, PROC, ANKRD18A, LILRB1, TMEM174, ADA2, OR11A1, CACNG7, DPYSL5,
SRL, ADAM12, PADI1, FAT3, ADAMTS18, KLK5, ZNF462, PODN, ATP6V1G2, MRO, LOC388942, DPP6, GOLGA6A, BTBD6, CCR9, NAALADL2, HUNK, GRIK3, DNAH2, B3GAT1, NOS1, SGCE, MYO5C, RGS8, VAT1L,
SEPTIN4, LAMA2, SACK1E, ADCY2, NECAB2, DBIL5P2, ESR1, KLK15, DNAH12, PAX5, SLC4A4, USH2A, DDX25, CDH6, HOXD1, OR4D11, NSG2, ITK, TNC, RFX4, CLEC5A, ZMAT4, GPC5, S100A7A, RUFY4,
BEST2, ISM2, ATP10B, NAV3, CCN6, FGF12, BCL11A, NOVA1, NLRP3, PRELP, OR10P1, LCT, CGNL1, PTPN3, CDHR2, GARIN3, KCNH6, ZHX2, SLC35F1, MEGF11, PAQR5, ZNF385B, PSD3, PDE6A, ZMYND15,
CDYL2, WDR87, KCNJ10, LOC100289650, RDH8, MTUS1, CACNA1D, EFNA5, RIMS2, LINC03040, CRX, RASGRF1, HRH2, CYP39A1, RIMKLA, DLL1, H4C12, JPH2, MED12L, CD6, CDH12, ABCG4, GRAMD1B, SLC47A1, ACAN,
ARSI, LRRC19, SIRPB2, GPR148, ACSM2A, COL27A1, PHEX, ACSS3, TNR, CADPS, GRIN2A, FHL1, OPN1SW, SLC9A7, LOX, PPP4R4, ABCA12, GDNF, CD34, HS3ST4, WBP2NL, CCL25, UBL4B, FLJ42393, KLKP1,
CLNK, FST, FCRL5, UNC80, TRIM31, L3MBTL4, FCAMR, MPPED2, SEC14L5, MGP, DPYSL3, SLC19A3, PARVG, EGFR, TUBA3E, PRTG, SLC38A11, CCDC190, GRM7, EPHA1, TAGAP, RBP1, EFEMP1, AP1M2, CELA3A,
NR5A2, LOC100422737, WWC1, CHIT1, ANGPTL2, DIPK2B, FBXO40, LRRC15, SPSB4, DNAH9, PTCRA, RAPGEF4, RIPOR2, ZNF382, BMP7, IBSP, PTPRZ1, HOXD3, LPAR6, CNDP1, NRSN1, KRT79, LOC643733, IL22RA1, GNAT2,
NHERF4, MYOC, SEC14L3, B4GALT6, AMOT, SLC24A4, HMGA2, EPS8, RSPH10B, C1orf115, MNDA, PRICKLE2, MMP10, MYO1H, CTNNA3, TMEM26, PLXNA4, PCDHGB7, SLIT2, AUTS2, SEZ6L, CSMD2, AZGP1, GLB1L3, ODF4,
RHCG, CDH3, TIAM1, LEP, ALDH3B2, SLC34A1, ALOX15, TDRD10, FAM153A, SEMA3E, ENOX1, FAM151A, MRGPRG, GCNT1, KLK3, KIR3DX1, KRT19P2, SNAP91, FOLH1, COL20A1, FLI1, PART1, APOA2, LRRC38, NDST3,
GSDMA, BDKRB2, NPNT, FUT7, ZFP3, POTEC, FAT4, TMEM229A, LOC284344, ITPK1-AS1, LOC375196, OR10J3, PCBP3, ABCG2, CDHR3, CYP2B6, GRIA3, SCN7A, DCLK1, SOX7, INSYN2B, ETV3L, ABCC6P1, ZNF470, NEK10,
GJA5, MATN3, CCDC68, NKAIN1, KCNMB2, SHBG, C20orf173, BMAL2, CD209, CHADL, PRMT8, IGFBP2, RAX, MDFIC, ABCC12, PADI3, DOCK1, SORBS2, SLAMF8, GRIK2, SHE, RGS6, TMEM220, LOC339803, KRT222,
FCN3, LY9, FOLR3, KIF6, MGAM, KLK14, OR2A7, NCAN, CIROZ, CYP8B1, MIXL1, MYT1L, RAB36, SEZ6, CATSPERB, MS4A14, PTPRM, MUC16, ZNF471, TBC1D29P, PDE10A, PHLDB2, COL4A6, CLIC5, CBLIF,
TMEM132C, GLOD5, OR2Z1, C4BPB, LRRTM4, SLC6A4, MYOM3, SFRP2, KAAG1, DMP1, PRKACG, RPSAP52, LOC100130950, CCL3L3, LENEP, SULT1A4, KANK4, TNFRSF25, OLFML3, HDAC9, PMEPA1, NOX4, SLC5A1, CCL22, SLC22A2,
KLHL31, ATP13A4, CPA4, SLC14A2, MMRN1, DMRTA2, CACNA1B, B3GALT2, INHBB, BAALC, LPO, OR7G2, SUSD5, GPX2, MAFB, FLJ45079, EMX2OS, LOC100133920, C1QC, LILRB5, NLRP12, OR51Q1, KLK9, OR1K1, GNLY,
KC6, CA7, DLGAP1, CFTR, LAX1, NLGN4X, FYB2, TLE2, HTR1D, NXPH1, PRPS1L1, SHISAL2A, EPHA8, SLC15A1, GRM4, DTX1, FAM124A, CCDC27, CXCR1, LDB2, SLC26A5, KRT9, RPRML, VMO1, CMKLR2,
COL25A1, SPON1, SPATA6, SLC30A2, SVIL, CABP7, SLC6A1, MOBP, LOC284632, IL13, WFDC3, CRTAC1, EPB41L4A, NMNAT2, NRG2, DNAI7, MS4A7, CES4A, VCAN, BARX2, HRG, HSPA2, SAMD12, MYCNOS, MYL7,
ABLIM1, ABCC8, SLA2, EDN2, KLF17, MAPK4, C16orf90, APOC2, HCG22, SALL4, CSH2, MDFI, FMO1, ADAM28, CALCRL, SLC1A3, PCDH11X, TFPI2, PRG4, SIPA1L2, CPN1, SOX9, KLRD1, MTTP, SYCP3,
NR1I2, TCHH, AIRE, ALB, TTC16, SCNN1B, KRT4, MRGPRX2, WNT7B, PRSS45P, HLA-DRB1, OR2C3, HLA-G, ARRDC5, SMCR5, FABP6, PGBD3, ELN, DUSP6, DOCK5, MGLL, H1-6, LPP, SCN8A, ELF5,
C8orf74, SPRR3, CREB3L3, CYP3A43, FGF23, SV2C, GPR18, MTUS2, MDH1B, FBN2, HTR7, C10orf67, FAM111B, INMT, JPH1, KCNIP3, MUC5B, PDGFRA, SLC13A5, GBX1, KCNQ5, SLC39A5, TEX12, IP6K3, SLC26A9
